# Myotonic Dystrophy 1 Up-Regulated Genes In Human Skeletal Muscle GSE86356

Organism: Homo sapiens
Source: Enrichr library HDSigDB Human 2021
Set type: gene signatures collected for Huntington's disease research
Resource: https://www.hdinhd.org/

Genes (1368):
A4GALT ABCA13 ABCG2 ABRACL ACKR2 ACOXL ACP5 ACTL11P ACTN1 ADAM28 ADAMTS14 ADAMTS2 ADAMTS20 ADAMTS3 ADAMTS4 ADAMTS7 ADAMTS8 ADAMTSL2 ADCYAP1 ADGRA1 ADGRB1 ADGRB2 ADGRE4P ADGRG4 ADH7
ADM ADPRHL1 ADRA2A ADTRP AEBP1 AFAP1 AGBL4 AGTR2 AGXT AJUBA AK5 AKAP12 AKR1A1 AKR1B10 AKR1B15 AKR1E2 ALB ALDH1A3 ALDH3A1 ANKDD1A ANKFN1 ANLN ANTXR1 ANXA2 ANXA2P2
AP3B2 APOC1 APOD APOE APOLD1 AQP3 AREG ARHGAP28 ARHGAP33 ARHGAP36 ARHGAP39 ARHGAP4 ARHGAP42 ARHGAP8 ARHGDIG ARHGEF2 ARHGEF28 ARID5A ARL4D ARMC2 ARMC9 ARMH1 ARPP21 ARSA ARSG
ARSJ ASCL5 ASGR1 ASIC4 ASPM ASPRV1 ASTL ATCAY ATP1A4 ATP2B3 ATP5MG ATP5MGL ATP6V1C2 ATP8B4 AZIN2 B3GALT5 B3GNT9 BAIAP2L2 BAMBI BARX1 BBC3 BBOX1 BCAS1 BCL3 BDKRB2
BEND6 BGLAP BGN BHLHE40 BICDL1 BIN3 BIRC3 BIRC5 BLM BMP8A BMP8B BOC BRIP1 BRSK1 BTG3 BUB1B C1QTNF7 C1S C2 C2CD4A C2CD4B C3 C3AR1 C4A C4B
C4B_2 C5AR1 C7 CA1 CA13 CAB39L CABLES1 CABP4 CACNA1B CACNA1D CACNA1F CACNA1I CADPS CALCRL CALN1 CAPN12 CAPN5 CAPN6 CASP4 CASP5 CATSPERG CBARP CBLB CBLN3 CBLN4
CCDC13 CCDC150 CCDC158 CCDC162P CCDC169-SOHLH2 CCDC170 CCDC185 CCDC198 CCDC62 CCDC71L CCL2 CCL8 CCN1 CCN2 CCNA1 CCNB3 CCND2 CCNG2 CCNL1 CCR10 CD101 CD163 CD177 CD209 CD28
CD44 CD69 CD82 CDC14B CDC14C CDC25A CDC25B CDC42BPG CDC45 CDC6 CDC7 CDCA2 CDCA3 CDCA5 CDCP1 CDH17 CDH19 CDH3 CDH8 CDHR1 CDK15 CDKL1 CDKL3 CDKL4 CDKN2A
CDR2 CEACAM19 CEACAM20 CEBPA CEBPD CELF6 CENPF CERS3 CERS4 CES4A CFAP20DC CFB CFHR1 CFHR2 CGNL1 CHAC1 CHD5 CHEK1 CHEK2 CHGB CHI3L1 CHMP1B CHPF CHRDL1 CHRM3
CHRNB4 CHRNG CHST1 CHST5 CHST6 CHSY1 CIB2 CILP CKAP2 CKAP2L CLCNKA CLCNKB CLDN1 CLDN19 CLDN6 CLEC11A CLEC18A CLEC18B CLEC18C CLIP3 CLSTN2 CLSTN3 CLVS1 CMAHP CMIP
CNGA4 CNIH3 CNPY1 CNTN1 CNTN4 CNTN5 COL11A1 COL12A1 COL14A1 COL16A1 COL18A1 COL19A1 COL1A2 COL23A1 COL2A1 COL6A2 COL6A3 COL6A4P1 COL6A4P2 COL8A1 COL9A2 CORO1C CORO7 CPA5 CPNE8
CPS1 CPXM1 CPXM2 CPZ CRACD CRB2 CRHBP CRHR2 CRISPLD1 CRISPLD2 CSDC2 CSF1 CSMD1 CSMD2 CSMD3 CSPG4 CSRNP1 CST6 CST7 CTNNA2 CTSK CXCL1 CXCL14 CXCL16 CXCL2
CXCL3 CXXC4 CYBRD1 CYP19A1 CYP1A1 CYP1B1 CYP21A1P CYP21A2 CYP26B1 CYP27B1 CYP2D6 CYP2D7 CYS1 DAB1 DACT1 DACT3 DAPP1 DBIL5P DCAF12L1 DCAF12L2 DCC DCST1 DCX DDAH1 DDAH2
DDX11 DDX11L8 DDX12P DDX4 DEGS2 DEPP1 DGKD DHDH DHRS7 DHRS9 DIRAS2 DISP2 DKK2 DLG5 DLL1 DMBT1 DMP1 DMRTA2 DNA2 DNAAF3 DNAH11 DNAH2 DNAH3 DNAH5 DNAH6
DNAH8 DNAJC22 DNAJC5B DPY19L1 DPYS DRC1 DRP2 DSC2 DSC3 DTX1 DTX4 DUSP15 DUSP2 DUSP5 DYNLT2B DYNLT5 DZIP1 E2F1 EDIL3 EDNRB EFCAB5 EFCAB8 EGR2 EIF4A1 ELAVL2
ELFN2 ELL2 ELL3 ELMOD1 ELN ELOA ELOVL4 ELOVL6 EMID1 EMILIN1 EMILIN3 EML3 EMP1 EMX2 EMX2OS ENO2 ENPEP ENPP6 EOMES EPGN EPHA1 EPHA3 EPHB2 EPHB3 EPN3
EPOP ESPL1 ETV1 ETV4 EVC2 EXO1 EXOC3L4 F13A1 F2RL3 F3 F7 FABP1 FABP2 FABP7 FAM13C FAM167A FAM171A2 FAM180A FAM184B FAM228A FAM47A FAM47B FAM47C FAM47DP FANCA
FANCI FAP FASN FBLN1 FBLN7 FBP1 FBXO17 FBXW12 FCGR2A FCGR2B FCGR2C FCMR FCRLB FDXR FEZF1 FGF5 FGF7 FGFR2 FGFR4 FIBIN FIRRE FJX1 FMN1 FMO1 FMOD
FNDC3B FNDC4 FOSL1 FOSL2 FOXD1 FOXD3 FOXI2 FOXL1 FOXN4 FREM1 FREM2 FRMPD3 FRZB FSCN2 FSIP1 FSTL3 FUOM FXYD4 FZD10 FZD2 GABRB2 GADD45B GAL3ST4 GALNT5 GALNTL6
GAS1 GBP1 GBP2 GBP3 GBP4 GBP7 GCH1 GCM2 GDF15 GDF5 GDF6 GEM GFRA3 GGH GGT5 GHSR GJA1 GLI1 GLIPR2 GLT8D2 GLTPD2 GNA14 GNB3 GORAB GPC2
GPR143 GPR153 GPR173 GPR3 GPR37 GPR88 GPRC5A GPSM1 GPX3 GPX8 GRB7 GREB1 GREM1 GREP1 GRIA3 GRIK3 GRIK4 GRIK5 GRIN2A GRM1 GRM8 GRPR GSG1L GSTT2 GSTT2B
GUCA1B GUCY1B2 H2AC12 H2AC18 H2AC19 H2AC21 H2AC4 H2AC8 H2BC13 H2BC5 H3C13 H3C14 H3C15 HAP1 HAPLN3 HAVCR2 HBEGF HCRTR2 HDC HECW1 HEMK1 HES6 HEY1 HEY2 HGF
HGFAC HIF1A HILPDA HMGB3 HMOX1 HMX1 HNMT HOGA1 HOXC11 HOXC12 HOXC13 HP HPR HR HRH1 HS3ST3A1 HS3ST3B1 HS6ST2 HSD11B2 HSD17B2 HSF5 HSPA5 HSPB2 HTR7 HUNK
HYAL6P ICAM1 ICOSLG ID2 ID4 IDUA IER5L IFFO2 IFNG-AS1 IGF1 IGF2-AS IGFBP4 IGFBPL1 IGFL2 IGFL3 IGFL4 IGHA1 IGHA2 IGHG1 IGHG2 IGHG3 IGHG4 IGKC IGKV3-11 IGKV3-15
IGKV3-20 IGKV3-7 IGKV3D-11 IGKV3D-15 IGKV3D-20 IGKV3D-7 IGKV3OR2-268 IGSF1 IGSF23 IL10 IL17B IL17RD IL18R1 IL1RN IL20 IL21R IL31 IL31RA IL33R IL4I1 IL4R IL6 INHBE INSC INSIG1
INSM1 IQANK1 IQCN IQGAP3 IRAK2 ISG20 ITGA10 ITGA9 ITIH1 ITPKC ITPRIP JAK3 JAM3 JCHAIN JUNB KAZALD1 KAZN KCNC2 KCNC3 KCND1 KCNE1 KCNE4 KCNE5 KCNG2 KCNH2
KCNH5 KCNH8 KCNK1 KCNN3 KCNS2 KCTD17 KEL KERA KHDRBS2 KIAA1549L KIAA1755 KIF18B KIF19 KIF1A KIF23 KIF24 KIF28P KIF4A KIF4B KIF5C KIFC2 KLC3 KLF16 KLF6 KLRC2
KLRC4 KNL1 KRT17 KRT19 KRT32 KRT7 KRT86 KRTAP5-10 KRTAP5-2 KRTAP5-7 KSR2 KY KYNU L3MBTL4 LAMA2 LAMP5 LANCL3 LCN12 LCN15 LDC1P LDHB LDLR LDLRAD3 LEFTY2 LENG9
LGI2 LGR6 LHFPL1 LIF LILRA1 LILRA2 LILRA3 LILRA4 LILRA6 LILRB1 LILRB2 LILRB5 LIMK2 LINC01170 LINGO2 LIPF LIPG LMNB1 LMNTD2 LMO3 LMTK1 LOX LOXL2 LPAR1 LRG1
LRGUK LRIG3 LRRC1 LRRC17 LRRC4C LRRC74B LRRC75A LRRIQ4 LRRN1 LRRN3 LRRTM1 LSAMP LTK LUM LY6G6D LY75 LY75-CD302 LY9 LYPD5 LYPD6 MAFF MAGED2 MAP1B MAP3K14 MAP3K7CL
MAP4K1 MAP7 MAP9 MAPK15 MAPK8IP1 MAPK8IP2 MARVELD1 MAST4 MATN3 MC1R MCM10 MCRIP1 MCTP2 MDFI MDK MEDAG MEGF10 MEIS2 METRNL METTL24 MEX3A MFSD2A MGP MID1 MILR1
MIR100HG MKI67 MMP16 MMP19 MMP23B MNDA MNMIP1 MNT MPP2 MPV17 MPZ MRC2 MRGPRD MRGPRF MROH6 MS4A8 MSANTD3-TMEFF1 MSC MSH4 MSI1 MSR1 MT1X MT2A MT3 MTCL3
MTHFD1L MTHFD2 MTUS2 MYBL1 MYBPH MYCL MYCLP1 MYF6 MYH10 MYH6 MYL10 MYLK MYMK MYO1D MYO3B MYOF NALCN NAP1L3 NAPSA NAT14 NCKAP5 NCMAP NDRG1 NDST3 NDST4
NEFM NEK2 NEUROG2 NEXMIF NFATC4 NFIL3 NFKB2 NFKBID NFKBIE NFKBIZ NHLH2 NKAIN3 NKD1 NKD2 NKPD1 NLGN2 NLRP3 NNMT NODAL NPHP1 NPHP4 NPPC NR2E3 NR2F1 NR4A1
NR4A2 NRG1 NRXN1 NSG2 NTRK1 NTRK3 NUMBL NUP210L NUP62CL NXF3 NXPH2 OAF OCA2 ODF2 OGN OIT3 OLIG1 OLIG2 ONECUT2 OR12D1 OR12D2 OR13C9 OR2AT4 OR52D1 OR52N4
OR52W1 OR9A2 OSGIN2 OSMR OTOA OTOF OXCT2 P2RX4 P2RY12 P2RY6 P3H3 P3H4 PABPC1L PABPC5 PADI3 PAK3 PAK5 PALM2AKAP2 PAMR1 PANX2 PAQR6 PARVG PAX1 PCBP3 PCDH11X
PCDH11Y PCDH18 PCDH20 PCDHAC2 PCDHB1 PCDHB10 PCDHB13 PCDHB16 PCDHB3 PCDHB7 PCDHB8 PCDHB9 PCED1B PCLAF PCOLCE PCP4L1 PDCD1 PDE6B PDGFD PDGFRA PDHA2 PDIA2 PDLIM4 PDZD4 PDZRN4
PENK PERP PFKFB2 PFKFB3 PFKP PGA3 PGA4 PGA5 PGBD5 PGM2 PHF24 PIP5K1B PIPOX PITPNM3 PLA2G4E PLAUR PLCE1 PLCXD2 PLEK PLEKHA4 PLEKHA5 PLEKHA7 PLEKHD1 PLEKHG4 PLEKHH2
PLEKHO2 PLK4 PLP1 PLPPR1 PLTP PLVAP PLXNB2 PMAIP1 PMM1 PNMA2 PNMA3 PNP PNPLA3 POC1A POLQ PON1 POPDC2 POSTN POU4F1 PPFIA4 PPM1E PPP1R18 PRKD1 PRKG2 PRL
PROS1 PRPH PRRX2 PRSS12 PRSS27 PRSS36 PRUNE2 PSAT1 PSRC1 PTCHD4 PTGDS PTGFR PTGS2 PTN PTPRE PTPRO PTPRZ1 PTTG1 PTTG2 PTTG3P PTX3 PVT1 PXDC1 PYCR1 PYHIN1
RAB17 RAB34 RAB3C RAB3IL1 RAB42 RANBP2 RAP1GAP RARRES1 RASD1 RASSF2 RASSF9 RBM3 RDH10 REC8 RELB RENBP REPS2 RGR RGS1 RGS10 RGS11 RGS16 RGS6 RGS7BP RIMS4
RNASE13 RND1 RND3 RNFT2 ROM1 ROR1 RPRM RRAD RRBP1 RRM2 RTL9 RTP1 RTP3 RUBCNL RUNX2 RYR2 SACK1G SACS SAMD12 SAMSN1 SAPCD2 SARDH SAT1 SBK2 SBK3
SBNO2 SBSPON SCAMP5 SCARA3 SCG2 SCN5A SCPEP1 SCUBE1 SDC1 SDF2L1 SDK2 SEC24D SECTM1 SELE SEMA3C SEMA4A SEPTIN11 SEPTIN5 SERP2 SERPINA3 SERPINB12 SERPINC1 SERPINE1 SERPINE2 SERPINF2
SERTM1 SEZ6L SFRP2 SFRP4 SFRP5 SGMS2 SH2D2A SH2D5 SH2D7 SH3BP4 SH3BP5 SH3GL3 SH3PXD2B SH3TC1 SHB SHD SHROOM2 SHROOM3 SIK1 SINHCAF SKOR1 SLAMF1 SLC11A1 SLC12A7 SLC16A6
SLC16A8 SLC16A9 SLC1A2 SLC1A7 SLC22A1 SLC22A15 SLC25A22 SLC28A1 SLC2A10 SLC2A14 SLC2A3 SLC30A2 SLC35F1 SLC35F2 SLC35F3 SLC39A10 SLC39A14 SLC3A1 SLC41A2 SLC4A7 SLC4A8 SLC5A11 SLC5A12 SLC5A3 SLC7A1
SLC7A5 SLC7A8 SLC8A2 SLC9A3 SLC9A9 SLCO1C1 SLCO4A1 SLCO4C1 SLITRK2 SMIM10 SMIM10L2A SMIM10L2B SNAI1 SNHG15 SNHG3 SNHG8 SNORC SNX29 SNX29P2 SOCS3 SOHLH2 SORBS2 SORCS2 SORCS3 SORL1
SOWAHB SOX15 SOX17 SOX2-OT SOX3 SP6 SPATA31F1 SPATA31F2P SPATA31F3 SPDEF SPEM2 SPIC SPINK2 SPINT2 SPON1 SPP1 SPRED3 SPTBN2 SRGAP1 SRGAP3 SRR SSC5D SSX2IP ST14 ST6GAL2
ST6GALNAC5 STAP2 STARD5 STC1 STC2 STEAP1 STEAP1B STEAP2 STON2 STRC STRCP1 STX1B STXBP5L SVEP1 SVOP SYNDIG1 SYNDIG1L SYNGAP1 SYNGR3 SYT14 SYT4 SYTL2 SYTL5 TACR3 TACSTD2
TAMALIN TAS1R1 TBX19 TBX3 TCAF2 TCAF2C TCEAL9 TCIM TDRD1 TEDC2 TEX14 TEX22 TGFA TGIF1 THBD THBS1 THBS2 THEMIS2 TIAM1 TINCR TIPARP TIPE3 TJP3 TLCD1 TLCD2
TLL1 TLR2 TM4SF4 TMCC3 TMED3 TMEFF1 TMEM119 TMEM121 TMEM132D TMEM140 TMEM158 TMEM178A TMEM178B TMEM196 TMEM198 TMEM200B TMEM212 TMEM217 TMEM217B TMEM229A TMEM236 TMEM256 TMEM40 TMEM98 TMPRSS11A
TMPRSS11D TNFAIP3 TNFAIP6 TNFRSF10A TNFRSF10B TNFRSF10C TNFRSF10D TNFRSF11B TNFRSF12A TNFRSF9 TNFSF11 TNFSF14 TNMD TNNT2 TP63 TP73 TPPP2 TPRG1 TRAF2 TRAF4 TRAM1L1 TRIM29 TRIM36 TRIM38 TRIM62
TRIM67 TRIM9 TRPC4 TRPV5 TRPV6 TSHZ2 TSHZ3 TSPAN1 TSPAN11 TSPAN12 TSPAN5 TSPAN9 TTC24 TTC39B TTC39C TTC8 TTLL11 TUBB3 TVP23B TVP23C TVP23C-CDRT4 TWIST1 TYRP1 UAP1L1 UBE2C
UBQLNL UCK2 UGCG UGDH UGT2B10 UGT2B11 UGT2B15 UGT2B17 UGT2B28 UGT2B4 UGT2B7 ULBP1 ULBP2 ULBP3 UNC5A UQCRH UQCRHL UTS2 UTS2R VAT1L VAX2 VCAM1 VCAN VGLL3 VMO1
VMP1 VSTM2A VTCN1 VWA3A VWA3B VWC2L VWCE WEE1 WFDC13 WFIKKN1 WNK3 WNT10A WNT10B WNT3 WTIP XPNPEP2 YPEL4 ZDHHC22 ZFP36L1 ZFP36L2 ZIC1 ZMYND15 ZNF267 ZNF280B ZNF365
ZNF474 ZNF486 ZNF506 ZNF667 ZNF670 ZNF679 ZNF711 ZNF722 ZNF735 ZNF800 ZNF836 ZNF841 ZNF878 ZNRF3 ZPLD1 ZSWIM4 ZSWIM6 ZWINT

Study: GSE86356
